Organism: Homo sapiens
Source: Enrichr library LINCS L1000 Chem Pert
Set type: genes differentially expressed after treatment with a drug or compound
Resource: https://clue.io/

Up-regulated or higher (83):
- ASRGL1 (asparaginase and isoaspartyl peptidase 1)
- C2CD5 (C2 calcium dependent domain containing 5)
- APOB (apolipoprotein B)
- AKAP13 (A-kinase anchoring protein 13)
- H4C1 (H4 clustered histone 1)
- COX7A2 (cytochrome c oxidase subunit 7A2)
- CCDC22 (CCC complex scaffolding subunit CCDC22)
- CRBN (cereblon)
- ATP2A3 (ATPase sarcoplasmic/endoplasmic reticulum Ca2+ transporting 3)
- NRTN (neurturin)
- CCL25 (C-C motif chemokine ligand 25)
- CHEK1 (checkpoint kinase 1)
- THAP11 (THAP domain containing 11)
- HFE (homeostatic iron regulator)
- GFAP (glial fibrillary acidic protein)
- ZRSR2 (zinc finger CCCH-type, RNA binding motif and serine/arginine rich 2)
- CFH (complement factor H)
- HNRNPA3 (heterogeneous nuclear ribonucleoprotein A3)
- ANKRD12 (ankyrin repeat domain 12)
- ZNHIT3 (zinc finger HIT-type containing 3)
- KCNH6 (potassium voltage-gated channel subfamily H member 6)
- UBE2C (ubiquitin conjugating enzyme E2 C)
- GAPDH (glyceraldehyde-3-phosphate dehydrogenase)
- HSD17B11 (hydroxysteroid 17-beta dehydrogenase 11)
- SNCA (synuclein alpha)
- PPFIBP2 (PPFIB scaffold protein 2)
- ZNF787 (zinc finger protein 787)
- ATAD2 (ATPase family AAA domain containing 2)
- GTSE1 (G2 and S-phase expressed 1)
- ARHGAP12 (Rho GTPase activating protein 12)
- DCAF10 (DDB1 and CUL4 associated factor 10)
- NRIP3 (nuclear receptor interacting protein 3)
- ERG28 (ergosterol biosynthesis 28 homolog)
- MYOZ1 (myozenin 1)
- CEP104 (centrosomal protein 104)
- EPOR (erythropoietin receptor)
- PREPL (prolyl endopeptidase like)
- ADCYAP1 (adenylate cyclase activating polypeptide 1)
- CPA4 (carboxypeptidase A4)
- ZWILCH (zwilch kinetochore protein)
- APOE (apolipoprotein E)
- KLHL20 (kelch like family member 20)
- HUNK (hormonally up-regulated Neu-associated kinase)
- CD81 (CD81 molecule)
- CRYGB (crystallin gamma B)
- CGGBP1 (CGG triplet repeat binding protein 1)
- DSE (dermatan sulfate epimerase)
- CENPN (centromere protein N)
- CLIP1 (CAP-Gly domain containing linker protein 1)
- EPS8 (EGFR pathway substrate 8, signaling adaptor)
- CYSLTR2 (cysteinyl leukotriene receptor 2)
- NRSN2 (neurensin 2)
- B9D2 (B9 domain containing 2)
- CCDC91 (coiled-coil domain containing 91)
- COX7B (cytochrome c oxidase subunit 7B)
- TRIM13 (tripartite motif containing 13)
- GRM4 (glutamate metabotropic receptor 4)
- HTR3A (5-hydroxytryptamine receptor 3A)
- ECD (ecdysoneless cell cycle regulator)
- CLN3 (CLN3 lysosomal/endosomal transmembrane protein, battenin)
- ITPR3 (inositol 1,4,5-trisphosphate receptor type 3)
- ZNHIT6 (zinc finger HIT-type containing 6)
- NRG1 (neuregulin 1)
- DAZAP2 (DAZ associated protein 2)
- ELAVL1 (ELAV like RNA binding protein 1)
- BEX4 (brain expressed X-linked 4)
- PMP22 (peripheral myelin protein 22)
- SMC1A (structural maintenance of chromosomes 1A)
- EP300 (EP300 lysine acetyltransferase)
- ABCE1 (ATP binding cassette subfamily E member 1)
- IGLV6-57 (immunoglobulin lambda variable 6-57)
- ZNHIT2 (zinc finger HIT-type containing 2)
- HDAC6 (histone deacetylase 6)
- C5 (complement C5)
- BTF3P11 (basic transcription factor 3 pseudogene 11)
- PTK2B (protein tyrosine kinase 2 beta)
- RBM15B (RNA binding motif protein 15B)
- INHBE (inhibin subunit beta E)
- ZNF79 (zinc finger protein 79)
- KAZN (kazrin, periplakin interacting protein)
- TAPBPL (TAP binding protein like)
- DCAF11 (DDB1 and CUL4 associated factor 11)
- ZNF783 (zinc finger protein 783)

Down-regulated or lower (27):
ARID5B, ASPH, BIN1, CCL5, CD3E, CDC40, CDKN2D, CLDN7, DPYD, DTNA, EHMT1, GMNN, GRN, HAVCR1, HNRNPH2, LDAH, LYRM1, NCK2, NOP14-AS1, NPEPL1, PIK3C2B, PTPN1, REEP4, RPA1, RREB1,
TAFAZZIN, TERF2IP

Gene set: CPC004 HA1E 6H-triclosan-10.0
